Organism: Homo sapiens
Source: Enrichr library LINCS L1000 Chem Pert Consensus Sigs
Set type: genes differentially expressed after treatment with a drug or compound
Resource: https://maayanlab.cloud/sigcom-lincs/#/Download

Up-regulated or higher (245):
A2M, ABCA8, ABCG1, ACKR3, ADGRL4, ADH1C, ADIRF, ADNP, AGR2, AGT, AKAP9, AKR1C2, ALDH3B2, ANKRD11, ANKS1A, ANXA11, APBB2, APOD, ARHGEF12, ARL4C, ASPH, ATP1A2, ATP2A3, ATP5F1D, ATP9A,
AUTS2, BACE2, BANP, BMPR1A, C2CD5, C4BPA, CA2, CALCA, CAMK2N1, CAPN3, CAT, CD2AP, CD36, CD9, CDKN1C, CDO1, CEACAM7, CHI3L1, CKB, CLCA4, CLDN10, CLIP2, CLU, COQ8A, CPA3,
CRISP3, CRKL, CSRP2, CST7, CTH, CUX2, CYC1, CYP2J2, CYP4B1, DAPK1, DMTF1, DNAJB6, DNMT3B, DPF2, DUSP11, DUSP2, DYNC1H1, EDRF1, EGFL6, EGLN3, EHMT2, EIF5, ELN, EMP2, ENPP4,
EPB41L4B, EPHB4, ERBB4, EZR, F2RL1, FABP4, FAM107A, FAM117A, FAM193A, FBLN1, FBN2, FGFR4, FHOD3, FMO2, FOXG1, FOXJ3, FRS2, FRYL, FSTL1, FXYD1, GAL, GAS1, GLOD4, GNAI2, GPI,
GPM6A, GPM6B, GREM1, HEY1, HILPDA, HMG20B, HPGD, HSD17B4, HSPA2, ICE1, IL1R1, IMPA2, ITGA6, ITPKB, KDM5D, LCN2, LEFTY1, LGR5, LPL, LRIG1, LTBP1, LUC7L3, LUM, M6PR, MAGED1,
MAN2A1, MAPK1, MARCKSL1, MBTPS1, MCM5, MFAP2, MFAP3L, MFSD12, MGLL, MINK1, MMP2, MREG, MT1M, MUC5B, NAP1L2, NAV2, NDRG2, NEBL, NFATC2IP, NOTCH1, NPEPL1, NR2F1, NRIP3, NUMA1, NUP153,
OLFML3, OSBPL9, PADI2, PCK1, PEX11A, PEX11B, PFN2, PHC1, PIR, PITPNC1, PLA2G2A, PLAC8, PLEC, PLEKHA5, PLEKHB1, PLP1, PLPP1, PLPP2, PLPP3, PMP2, PNN, POGK, PPARG, PPP1R14B, PPP4R1,
PRDX6, PSMD2, PUF60, RARRES2, RELN, RGS1, RPS4Y1, RPS6KA2, S100B, S100P, SCGB2A1, SCUBE2, SELENOP, SEMA6A, SIGIRR, SIRT1, SLC16A6, SLC26A3, SLC38A1, SLC75A1, SLIT2, SLTM, SON, SORBS1, SPINK1,
SPON1, SPP1, SREK1, SRPX, ST18, STUB1, SUPV3L1, TAC1, TACC2, TARDBP, TBC1D16, TCF7L1, TCN1, TENT4A, TERF1, TFF3, TGFB3, TGIF1, TIAM1, TJP3, TMEM131, TMEM47, TNFRSF1A, TOX3, TPD52,
TPSAB1, TPSB2, TTC39A, UBQLN2, UBR4, UGT2B15, UGT2B17, UPK3B, USP22, VPS51, WASHC4, WASL, WDTC1, WIPI1, YME1L1, ZBED5, ZC2HC1A, ZG16, ZIC1, ZNF423

Down-regulated or lower (246):
AIF1 IL7R FSD1 THOC7 NGRN ARHGDIB CCN1 SULT1C2 OAS3 SULF1 PCDH9 CHI3L2 IFI27 GLIPR1 FOSB TCAF1 DSTN CPVL IARS2 CD52 CCNB2 KIAA0753 CAPN2 TOMM20 INHBA
RNF11 POSTN PPBP PLEKHJ1 SLC4A1 PSMA2 HS3ST1 RSL24D1 SIDT2 ARPC3 UBB SAT1 HSPA5 HMBS MGP APOBEC3A HOXC6 DIO1 FHL1 UBE2E1 PF4 TYMS TNFAIP3 IL1RAP DNTT
TENT5C KCNJ15 ITGB1BP1 NUCKS1 HBEGF NDFIP1 ZBED2 DNAJC7 CST3 MAL NCKAP1 MRPL19 S100A2 VCAN CST4 PCNA PRDX4 MMP9 STAR FAM216A EIF5B DEGS1 EPB41L2 SUN1 MCTS1
ANXA1 SLC11A1 PCSK1N KCTD12 MALL TRAPPC3 FBP1 GGPS1 E2F2 STK17A CDC42EP3 IL1RN KRT6A SPINK2 LY86 ARHGEF3 CDC45 ACOX2 ITGB3 RPL26L1 BAG3 SCN3A AMIGO2 CSAD CD86
SERPINE2 EMP3 KRT7 FGFBP1 NCF2 TAGLN NR2F2 SLFN12 GNG10 CXCL10 CYP1B1 DKK1 GBP2 SERPINB5 LYZ P3H2 RNASEH2B SSBP1 MS4A6A KLF2 F5 SSX1 RCBTB2 MAFB KIF20A
ACSL1 MAGEA3 SRP9 FGL2 CYP26B1 LMO4 TM9SF3 SDC2 GREB1 PELI1 DPP4 AKAP12 TIMP1 IL18 LGALS2 VNN1 ZFP36 KCNJ16 RHCG GTPBP8 TREM1 CTSS TGFA CYBB TLR4
CSTA BPGM PHLDA2 SPRR1A PLEK2 FCGR2C CDH16 RPL35 NDUFB1 NT5E CD40 GNA15 TIMM9 GTF2H5 CALD1 CXCL11 FYB1 PDZK1IP1 GSDME METRN SPRR1B SLC7A7 HBD FCN1 PTK2
STMN4 NTRK2 S100A9 CYP1A1 LST1 EPB42 TFAP2C CHMP5 HAPLN1 KLF6 TGFB1 HLA-DOB MAGEA6 EIF5A CDC25B PCLAF RBM34 ALAS2 HSPA6 CHGB ADCY1 ADAMTS1 SPR F13A1 TMEM106B
FCGR2B HSPA8 DSG3 SAP18 TPO PAN2 RPS17 AHSP APOB VAMP8 APOA1 PPA1 ARHGAP6 SLC25A37 TG MCL1 ALDH1A3 CASP10 COMMD8 TNFSF10 MRPL24 MFAP5 NR3C1 FCGR2A NDNF
COTL1 GLUL EIF2S1 LY96 HOPX RRM2 SERPINA1 SNRPB2 TM4SF4 RAD23B KLHDC8A DUSP5 HOXC10 EML2 ADM RPL36AL DPYD KRT6B PILRA HMGCS1 SGK1

Set: Florfenicol
